# Ltr Transcribed Species-Specific Heritable GSE112622 1

Organism: Mus musculus
Source: Enrichr library RNAseq Automatic GEO Signatures Mouse
Set type: genes differentially expressed between conditions of a GEO RNA-seq study

Up-regulated or higher (250):
Cbx3-ps6 Zmynd11 Stat4 Slc4a5 Tnfrsf8 Casq2 Akr1b1 Rps13 Gal3st2c Fank1 Mospd1 H2bc27 Sec61g Eml6 6030458C11Rik Gm29216 Cd300c Gm21358 Cxcr3 Coro2a Mfsd2a Gulo Kpna7 Plce1 Tpd52
Obox7 Mb21d2 Rpl6l Myo1e Zswim1 Dph6 Sack1d Sestd1 Bcl2l11 Sema6d Slc35f2 Cyp4f39 Sec14l3 Defb8 Chn2 Gpi1 Igsf23 Lsm11 Ifitm6 Fbxw14 Lypd3 Olfm1 Qrfprl Srp54b Klhdc1
H4c18 Ivd Nefh Slc2a10 Shank2 Zscan4d Chrnd Bmal2 Lgmn Prr5l Prr18 Clec12a Zfp608 Arl8a Pak5 Mbd5 Myo10 Mmp2 Stom Ggt1 Kcnk18 Stx7 Nav1 Fbp2 Ermp1
Pramel59 Gsta4 Tmcc3 Mpped1 Prlr Sipa1l1 Cnpy4 Prkg1 Serpinb12 H2bc4 Ehd3 Sult2a4 Tie1 Srgn Isca1 Vwa3a Sla2 Neil3 Rpl29 Myo7a Zfp560 Pmpcb Gm5891 Scd3 Nrg1
Vmn1r139 Ccser1 Ttll11 Ankrd33b Med27 Slco3a1 Prxl2b Ascc1 Map3k11 Umodl1 Entpd1 Rcl1 Zfp109 Caml Tmtc1 Robo1 Pramel47 Duxbl1 Acot3 Zfp618 Fancm Tbl1xr1 Dgkh Gtsf1 Zfp345
Sidt1 Nat8f2 Ttc6 Ccdc158 Arid5b Eddm13 Gm4724 Alyreffm1 Plpp3 Usp45 Hnf1b Rpl3 Cmpk2 Kcnmb3 Cep164 Cast Fanca Rps2 Ank1 Unc13c Obox2 Esr1 Lef1 Or8s2 Rai14
Nherf1 Dsg1a Pramel23 Focad Gpr20 Rnaset2a Wdr72 Tspan9 Sh3rf2 Rpl27-ps3 H2bc11 Dhtkd1 Tubb2b Henmt1 Olah Clec10a Abcc4 Elf3 Cmklr1 Sash1 Kcnh1 AC126035.1 Gpd1l Nfe2l2 Rpl7a
Rps15 Vmn2r25 Fabp5 AIM1 Tcstv3 Gm12633 Gm18765 Gm6176 Clip4 Gm9729 Cntn2 Gstm5 Gpr35 Or10ad1c Plcl1 Klk15 Ccdc121 Galnt9 Pgk1 Epb42 Pcna Angptl2 Kcng3 Gpx3 Aldh1a2
Pramel27 Akr1b8 Naip1 Rps18 Iqcf1 Nrcam Coro2b Itgb4 Gckr Marchf8 Scn10a Rnase6 Tmem267 Hmgb1-ps4 Dhrs2 Ckb Myo1b Plekha6 Glis1 Zfp961 Ptma Rims1 Cd151 Stk36 Zfp68
Serpinc1 Ndrg4 Il7 Xdh Pramel14 Rhbdf1 Gm7104 Echdc3 Speer4f2 Slc35e4 Gm5177 Tcn2 Fcgbp Zfyve1 Rps6-ps4 Zfp433 Cacna1i Gm10662 Ccdc120 Mphosph9 Etv1 Slc15a5 Irag1 Rtraf Papss1

Down-regulated or lower (250):
Igfbp3, Vcp-rs, Rps2-ps13, Syt12, Fam110b, Bfsp1, Gdpd3, Nudt4, Rps6kc1, Rrs1, Gm7336, Rbm44, Rpl15-ps2, Ubb-ps, Sh3tc1, Ptprh, Gm9800, Gm8355, Cwc22rt4, BC002163, Gm13680, Xlr3c, Cldn2, Pxdn, Rpsa-ps10,
Erbb3, Ust, Snapc2, Cdcp1, Tnfsf13b, AC124606.1, Spata31e2, Zar1-ps, Mro, Pcsk5, AC123873.2, Gm6969, Gm6467, Myom3, Arhgef15, Ak3l2-ps, Enpep, Crls1, Rilpl1, Gnb5, Cdc5l, Cd1d1, Rpsa-ps9, Septin3, BC021891,
Dnajc27, Gm5815, Grin2a, Grxcr2, Rpl15-ps6, Dock6, Vsx2, Bicc1, Slc19a2, Zfp667, Birc2, Gm15459, Kcnab2, Cfap77, Eno1b, Lsmem1, Pbld2, Gm12138, Gm15163, Kansl2-ps, Cwc22rt1, Gm5619, Rps13-ps1, Gm6457, Cfap210,
Gm19965, Rpl17-ps5, Slc36a4, Bid, Mocs3, Pkd1l1, Tubb4b-ps1, Pcna-ps2, Rpl7l1, Nfic, Gm8116, Gm32996, Gm13127, Ptprc, Gm12856, Syne1, Etv5, Kcng2, Gm6740, Tor3a, H2af-ps2, Tlnrd1, Gm14325, Celsr1, Adgrd1,
Rps3a2, Gm14137, Casp3, Gm8226, Lbh, Pgm5, Ccbe1, Cyp2s1, Slc6a12, Alyref2, Gm4735, Rcan1, Mrpl48-ps, Pla2g4f, Dppa3-ps, Adgrl3, Gm4353, Disp3, Isoc2a, Dnajb6-ps, Rnps1-ps, Cwc22rt2, Agbl2, Jund, Vdac3-ps1,
Npm3-ps1, Hk2, Pom121l2, Ctnnal1, Tceal8, Mab21l3, Gm9788, AC125178.1, Gm9517, Ftl1-ps1, Lnx1, Wdr7, Dock10, Upk3a, Hmga1b, Rps18-ps6, Lmo4, Krt8, Zbtb16, Ccdc28a, Sult5a1, Lepr, Gldn, Plekhd1, Rbpj-ps3,
Cd47, Timd2, Gm7993, Gm13340, Btf3-ps1, Pla2g7, Nipal2, Rnf26rt, Unc5b, Cdh15, Gm5763, Gm14292, Gm128, Flrt3, Csnk2a1-ps3, 2310022B05Rik, Cwc22rt5, Hoxd9, Pnpla3, Spon1, Sema3c, P4ha3, Myo15b, Dcp1b, Iglc2,
Gm9923, Rnf223, Dgkb, Hip1, Pfkp, Gm10182, Ncoa4-ps, Dbt, Plekha7, Gm14044, Tcea1-ps1, Tph1, Gm10250, Il18r1, Gm5578, Gm13265, Gm14150, Rhbdd3, Gm8399, Nedd4, Cwc22rt7, Rpl28-ps3, Sntb1, Zfp746, Plekhh1,
Phldb2, Rgl2, Pdha2, Fam171a1, Camk1g, Trh, Il1rl2, Prox1, Meioc, Gm16477, Manba, Gm15710, Gm6563, Nudt15, Chl1, Morn4, Tnr, Ccnb1-ps, Ptprk, Ctf1, Ldhb-ps, Prkcb, Tuba1a, Ssh3, Rpl34-ps1,
Ppp1r3b, Hap1, Rrp36, Mtcl1, Zfp593os, Sik3, Ppp2r2c, Kat2b, Gm18800, Ndc80, Cwc22rt6, Got2-ps1, Slc4a3, Grm1, Pik3c2g, Spata22, Wars2, Gm6755, Atp6v0c-ps2, Dnah9, Agtr1a, Lgals3, Lrrc31, Gm6158, Plod2

Study: GSE112622
